# MGS990 Murine C2C12 myotube 30min diff v undiff GSE16992

Organism: Mus musculus
Source: Enrichr library SysMyo Muscle Gene Sets
Set type: genes differentially expressed in disease samples or models against controls
Resource: http://sys-myo.rhcloud.com/

Down-regulated or lower (151):
0610030E20Rik, 1110002L01Rik, 1500011B03Rik, 2600006K01Rik, 4930562A09Rik, Acsl3, Adam9, Adamts7, Adgrl1, Agtr1a, Akap11, Alox15, Alpl, Ap3m2, Arhgdia, Armcx4, Atg16l2, Atp1b1, Bmp4, Bora, Cavin1, Cd2ap, Cdc42bpa, Cdkn2c, Cemip2,
Cep164, Cep83, Cflar, Chd7, Col4a1, Col5a2, Creb3l1, Crebzf, Ddit3, Deptor, Diaph2, Dnajb14, Dnajc21, Dpysl3, Dst, Dync1li2, Dzip1l, Efemp2, Eif5b, Ell2, Etfa, Fbln2, Flnc, Gadd45b, Galnt6,
Gas6, Gm26532, Golga4, Golgb1, Gpc1, Gtse1, H19, Hectd1, Hjurp, Hnrnpa2b1, Hnrnpm, Il17rc, Isyna1, Kcnmb4, Kdm3b, Khnyn, Klf7, Kmt2c, Lamtor1, Lpgat1, Lpp, Lrp6, Ly6e, Lyar, Macf1,
Macroh2a1, Man2a1, Marveld1, Mcam, Miip, Minpp1, Mpdz, Mpzl1, Msn, Mtcl2, Myh10, Nars1, Ncapg2, Neat1, Nfib, Nin, Nod1, Nucleolin, Nxpe3, Ogt, Oip5os1, Pabir2, Pacsin2, Parm1, Pbx1,
Pcsk1, Pitpnm2os1, Plk1, Ppcdc, Ppm1g, Prep, Pkd1, Pkd2, Prpf38b, Ptpn14, Rasa2, Rasl11b, Rell1, Rmnd5a, Rnf126, Rnf6, Rrbp1, S100a4, Sec16a, Septin11, Sertad2, Wbp4, Slc36a4, Slc39a2, Smarca2,
Snai2, Snord104, Stat2, Supt20, Supt5, Tgfb1, Tmem184b, Tmem245, Tnrc6b, Tnrc6c, Trim3, Trim39, Tubb5, Tyk2, Ube2h, Uhrf1, Usp34, Usp8, Wtap, Zbtb12, Zbtb20, Zfp523, Zfp687, Zfp692, Zfp94,
Zmym1

Study: GSE16992
